Hydroxyfasudil_SNU-1
Homo sapiens, Harmonizome dataset Tahoe Therapeutics Tahoe 100M Perturbation Atlas

Hydroxyfasudil perturbation in SNU-1 cell line (Tahoe Therapeutics)

Set type: drug perturbation
Association: gene-drug perturbation associations by differential expression of gene following drug perturbation
Measurement: gene expression by RNA-seq

Increased expression (100):
HSP90AA1, PDE4D, PDE4B, HDAC9, GLI3, EZR, ANXA1, PPP3CA, RPL3, SOX6, DPYD, APLP2, HSP90AB1, DIAPH3, BRD2, SRRM2, TTC28, LOC102724023, CENPF, FER1L6, CREB5, SLC38A2, DIAPH1, SMC4, HSPA8,
DNAJC5, RABGAP1L, MYOF, BPTF, RPS6, CSF1, DHRSX, ANKRD17, RFC3, CRY1, FOXP1, RAB27B, PDGFC, POTEF, SON, DDAH1, DUSP6, MACROD2, SYNE2, LARGE1, ZMIZ1, RPL21, RFX3, FAF1, EIF4G1,
ZSWIM6, LARP1B, TASOR2, ANXA3, INTS6, ENO2, RBMS2, TCF7L2, PPM1L, TRIM24, KIF5B, EXOC4, IWS1, MKI67, ZNF638, PDE7B, MYL6, GALNT10, TANC2, DNAJB1, HDGF, CEP128, ANKRD36B, FNIP1, TUBB4B,
FMN1, DOCK5, EP400, RNASE1, UBR3, ZEB1, AFG2A, DAPK3, KMT2D, AEBP2, CCDC88A, RBBP6, RNF38, BCLAF1, CCNY, CALM1, TNRC6C, N4BP2L2, MTHFD2L, RBM6, BSDC1, STMN1, CITED2, SPRY1, PPP1R15A

Decreased expression (100):
GAPDH HSPA5 SCD TMSB4X ERO1A PTMA HSP90B1 RPL35A RPL34 NAMPT RBM39 PKM S100A6 PGK1 ADAM10 GOLGA4 RPS23 TPT1 VCL ITGB1 ACTG1 KDM3A GARS1 CACNB4 LOC112694756
MAP3K2 AHNAK EIF4A2 IMMP2L QKI RPS24 HDLBP ZBTB20 KHDRBS1 NFIA RBPJ RPLP1 RPL13A NF1 UBR5 ZFAND3 EML4 GNAS SERPINB1 TMSB10 LDHA RPL31 GFPT1 RPL5 MINDY2
RPLP0 TMEM41B MON2 CAMTA1 SF3B1 HNRNPD SMYD3 MKLN1 EIF3E TJP1 FLNB NBAS FAM162A RPL11 DDX17 RPL32 TLK1 TBL1XR1 ENOX1 RTN4 RPL4 FBXO11 STAT1 AFF4 RPS19
BRWD1 TXNRD1 PNISR SLC25A36 KPNB1 RPS25 SQSTM1 NCKAP1 FUS MAP4 SLC7A1 ZNF217 CALR RPS11 ENOSF1 KMT2E GCNT1 TMEM263 HNRNPU CANX WSB1 PHIP TNPO1 SPRED2 RPS27A
